Organism: Mus musculus
Source: Enrichr library RNAseq Automatic GEO Signatures Mouse
Set type: genes differentially expressed between conditions of a GEO RNA-seq study

Up-regulated or higher (250):
Lap3, Ncald, Rmnd5b, Defb1, Gm10053, Smim1, Rab39b, Opa3, Ano5, Tgm2, Stk39, Eea1, Krt5, Gas6, Slco5a1, Bace2, Ttc39c, Loxl2, Plekhb2, Crlf1, Tmprss11g, Col6a3, Sprr2f, Lrrc59, Sprr2e,
Anln, Crispld2, Srprb, Nfkbia, Oxtr, Fzd8, Gmds, Bbln, Ctsb, Mlph, Tmprss11a, Flnb, Qrsl1, Oat, Pemt, Shisa4, Cldn10, Col5a3, Hspb7, Igsf9b, Lmna, Slc7a11, Rtp3, Ufm1, Dclk1,
Ramp3, Bop1, Atp1a1, Col6a4, Cdh6, Sdc3, Cma1, Padi2, Tnfaip8l3, Bco1, Chi3l1, Adamts3, Orm1, Xpr1, Myrf, Btn2a2, Socs2, Ptgfrn, Trpc3, Slco3a1, Actn1, Ttc7, Plch1, Medag, Hspb2,
Htr1d, Gck, Prima1, Rab6b, Actc1, Tlnrd1, Ngfr, Fat1, Actg2, Kazn, Eva1a, Gm15280, Hif1a, Cipc, Nrk, Ier3, Sprr1a, Arsj, Arpc2, Ogn, Sec24d, Cfap251, Alcam, Tnni2, P4ha3,
Tex2, Lgr6, Tent5b, Golph3, Calcb, Tmem70, Map2k4, Fam124a, Adam9, 2300002M23Rik, Anxa6, Gorasp2, Tuba8, Me2, Srxn1, Dmrta1, G6pdx, Pno1, Atp10b, Dio2, Optc, Cdr2, Mast2, P2ry14, Atp13a4,
Fn1, Dgkh, Sprr2a2, Tinagl1, Sdhb, Idh3a, Col5a1, Bak1, Rab17, Ripk3, Htra1, Isoc1, Vcl, Lif, Ovgp1, Col1a1, Ccdc3, Anxa1, Col6a1, P3h2, Il17b, Galnt16, Aoc1, Slc25a5, Ckmt1,
Larp1b, Plcd4, Itgb3, Tmtc4, Chil5, Nmur2, Muc4, Ankrd46, 2810459M11Rik, B4galt5, Rnf180, Sulf2, Stc2, Fstl1, Add2, Atp6-ps, Pik3r3, Cfi, Itih5, Chst8, Pak3, Alpl, Srgap1, Cap1, Adam12,
Rasd1, Thsd4, Pcsk1n, Gng12, Tenm4, A2m, Cdkn1a, 5031439G07Rik, Cryab, Gpc4, Fam3b, Nmnat2, Ubl3, Suclg1, Cp, Gm5380, Krt87, Hspa1b, Inhbb, Hey1, Mybpc2, Cavin3, Gdf15, Kif5b, Cend1,
Slc39a11, Mrs2, Snph, Clvs2, Akirin1, Sema3b, Rnase10, Aldh1a1, Ly6g, Dhrs9, Ptpn5, Sync, Ide, Tpd52, Bcat1, Col6a2, Mybpc1, Cyp11b1, Nadk, Lcn2, Ogdh, Cux1, Pkp2, Zmat3, Lamc2,
Ppp2r2c, Fcgbp, Slc5a9, Rnf224, Ccr1, Sprr2g, Padi1, Cbs, Ltf, Tekt4, Ttc39a, Slc5a1, Mmp17, Fhl1, Uso1, Spsb4, 4833439L19Rik, H4c8, Cbr2, Lnx2, 4930426L09Rik, Chst11, Il4ra, Zxdc, Hyal1

Down-regulated or lower (250):
4930447C04Rik, 9330159F19Rik, 9430015G10Rik, Abcc9, Abcg1, Abcg2, Acsf2, Acsl6, Adam11, Adam5, Adgrg2, Adgrg6, Adra2a, Afap1l2, Aff3, Angpt2, Arhgef26, Armh4, Arrb1, Arvcf, Atp1a2, Auts2, Bach2, Bbs9, BC028528,
Bhmt, Bmp7, Bpifb1, Bpifb5, C1s1, Cables1, Camk1g, Camk2n1, Camkv, Ccbe1, Ccdc163, Ccdc28a, Cd1d1, Cdc14a, Cdh13, Cecr2, Cep250, Cep95, Cers4, Chodl, Chrna4, Clip3, Cln3, Cnnm3, Cnrip1,
Csnk1e, Cxcr4, Cyp1b1, Cyp2d22, Cyp46a1, Cyp4f15, D630003M21Rik, Dact1, Dapk1, Dapk2, Dhtkd1, Dkk2, Dmgdh, Dpysl4, Dync2i1, Ebf1, Efhd1, Entrep2, Ets1, Evc, Extl3, Fam117b, Fgf10, Fmo1, Fmo5,
Foxp1, Frmd8, Gab1, Galnt15, Git2, Gm11346, GM42742, Gm5886, Gnb4, Gpc6, Gprasp1, Gprasp2, Gprc5b, Gramd1c, Grb14, Gria4, H2-M5, Heg1, Heph, Hoxa10, Hoxa11, Hr, Igdcc4, Igf1, Igf1r,
Igf2, Igfbp3, Il13ra2, Il17rd, Ip6k1, Jade1, Kbtbd11, Kcnj2, Kcnu1, Khk, Kif1a, Kiz, Klf2, Klf6, Lag3, Lama2, Lamc3, Ldb2, Lepr, Letm2, Lhfpl2, Lmntd1, Lonrf2, Map2, Mapk8ip2,
Mark1, Mbd4, Mccc1, Hgf, Metap1d, Mindy4, Mllt3, Mllt6, Mnmip1, Mpg, Mterf2, Mxd1, Mxi1, Myzap, Nadk2, Nalcn, Nid1, Nr1h3, Nr2f2, Nrip2, Nsg2, Nsun7, Olfml2a, Or51e1, Osr2,
P2rx2, Paqr7, Pcmtd2, Pdgfrb, Pear1, Per3, Phactr2, Phf1, Phf21a, Phyhd1, Pir, Pitrm1, Plxna3, Pnpla7, Polr3gl, Ppfia2, Ppm1k, Prkar1b, Prtg, Psd2, Ptpro, Rasgef1b, Rcsd1, Reck, Retreg1,
Rflna, Rftn2, Rfx1, Rin2, Rassf4, Rnf150, Rubcn, S100a7a, S100pbp, Scn2b, Scn7a, Sdr16c6, Sema6a, Sema6c, Septin4, Serinc5, Serpinb1a, Sertad4, Sfrp2, Sfxn2, Sfxn4, Shd, Slc22a1, Slc25a27, Slc2a4rg-ps, Slc36a2,
Slc37a4, Slc43a1, Slc4a4, Slc5a11, Slc9a2, Slc9b2, Slco2b1, Smad3, Smarca2, Snn, Spice1, Spink1, St3gal6, Stac, Sun1, Swap70, Tac2, Tbc1d8, Tbx18, Tbx6, Tcf4, Tcf7, Tead2, Tef, Tenm3,
Tifa, Tigit, Tln2, Tlr12, Trpc2, Tsc22d3, Tspan5, Tub, Usp11, Usp2, Vgll4, Vps13b, Wnk1, Wnt2, Wnt6, Ypel1, Ypel2, Ypel3, Zbtb44, Zc3hav1l, Zfp395, Zfp532, Zfp853, Zhx3

Gene list: Pp2A Wnk1 Critical Uterine GSE144802 1
Study: GSE144802
